Clindamycin-161 mg/kg in Saline-Rat-Kidney-5d
Rattus norvegicus, Enrichr library DrugMatrix

Set type: genes differentially expressed in rat or human cells and tissues after a compound
Resource: https://ntp.niehs.nih.gov/drugmatrix/

Up-regulated or higher (317):
Nherf1, Rhoc, Sft2d1, Kdelr2, Psma2, Slc2a5, Dcn, Hnrnpm, Khk, Nptxr, Mmp14, Atp5mc1, Rpl13a, Anpep, Klk1b3, Cdh1, Polr2g, Cyb5a, Nlgn2, Tm9sf2, Med21, Lactb2, Tmlhe, Ppa1, Hmgb1,
Urod, Tmem14c, Ndufb10, Rpl10, Srsf11, Junb, Nit1, Lyz2, Sar1b, Itm2c, Cryz, Sfrp2, Cstb, Mtss1, Wdr13, Pnpt1, Ppp1ca, Ccn2, Kmt2b, Calb1, Ggh, Hspa8, Fahd2a, Capg, Glyatl2,
Zfp36l2, Apoe, Timm10, Gclm, Rap1gap, Atp6v1f, Jun, LOC103690178, Atf3, Akr1b1, Mal2, Zfp36l1, Sult1e1, Nptn, Mrpl53, Dio1, Tff3, Pnrc1, Pah, Nek7, Tbca, Ldha, Degs1, Eln, Ybx1,
Gamt, Txndc12, Plaat3, Popdc2, Pts, Aspa, Fam20c, Ypel3, Ndufb8, Samm50, Gnmt, Arf5, Ethe1, Lage3, Col4a5, Arhgap18, Rab11a, Clk2, Pttg1ip, Sertad1, Fmc1, Cyb5b, Hsd11b2, Prdx1, Rida,
Emcn, Bach1, S100a1, Retsat, Ldhb, Bckdhb, Oplah, Nid2, Hpn, Btg2, Atp6v0b, Cpeb4, Pdk2, Tmem150a, Smad5, Amacr, Ran, Sik1, Csrp1, Ppp1cc, Rab5a, Snn, Atp5mc2, Rps3a, Psmb4,
Myh9, Rack1, Ndufv2, Gsr, Arhgap21, Snx2, Egr1, Mgst1, Zdhhc16, Rps19, Fbxw5, Pdcd6ip, Tmem205, Gadd45a, Ccl2, Rpl32, Slc25a30, Bsg, Map4k3, Lamtor1, Grpel1, Hoga1, Adprs, Jade1, Tmem256,
Cdc50a, Mag, Sdc2, Sparc, Sult1c2a, Slc22a2, Rpl35a, Macrod1, Lypla1, Gem, G0s2, Cbr4, Os9, Pold4, Nudt16, Wnk1, Vps29, Apoo, Chpt1, Eef1b2, Yrdc, Plat, Brk1, Rps20, Slc22a1,
Ndrg1, Cope, Cox7b, Txnip, Fth1, Mrps25, RGD1565157, Brox, Ctsh, Nit2, Gdi2, Luc7l2, Mpc1, Commd6, Nubp1, Ier2, P4hb, Dusp5, Egf, Sod1, Alb, Hspa5, Gstp1, Use1, Rgs2,
Ndfip1, Rpsa, Chst10, Hsd17b10, Grhpr, Srsf5, Gprc5c, Herpud1, Kat2b, Enpep, Atp5f1a, H1f0, Slc31a2, Cisd1, Ccs, Nudt4, Tmed2, Cebpd, Arl6ip5, Crym, RGD1565889, Med11, Atp5f1c, Acta2, Apoc1,
Irak2, Anxa1, Btf3, Calm2, Prp2, Rpl23, Mcrip2, Trir, Cryab, Sat2, Ewsr1, Selenof, Comt, Cltrn, Cycs, Gnpnat1, Per1, Rbis, Slc25a25, Tmem51, Sub1, Slc22a12, Tmem50a, RT1-DMb, Inmt,
Tsc22d1, Odc1, Tbc1d10a, Trappc6a, Selenow, Fos, Dcxr, Dstn, Defb1, Bdh2, Coa5, Cth, Hnrnpk, Trpm7, Nipsnap1, Tuba1b, Emc3, Rpl39, Gpx3, Galnt11, Tmem223, Cdo1, Hnmt, Tpt1, Klc4,
Faap24, Rnf139, Psmb7, Dek, Inhbe, Zfp36, Thnsl2, Tmbim6, Cct2, Prodh2, Echs1, Hp, Rps10, Id2, Mgat4b, Acads, Ifrd1, Psmb3, LOC685548, Nrep, Ctsd, Naxe, Gatm, Amfr, Ciao2a,
C18h18orf32, Igfbp5, Fbp1, Flna, F3, Spcs3, Ncbp1, S100a4, Uqcrh, Depp1, Anapc2, Pfdn5, Rps17, Exosc4, Crb3, Isca1, Ostf1

Down-regulated or lower (283):
Cd63, Bpgm, Ndufa10l1, Ybx3, C1h11orf58, Mrpl43, Gnptg, Gsta3, Son, Med20, Ssr2, Sec11a, Dpp4, Dohh, Dusp7, Rnasek, Slc6a18, Fhl1, Rilpl2, Mrpl30, Ccl6, Ctdsp1, Pmpca, Ndufa5, Rnf7,
Klf9, Lsm14a, Tns1, Slc3a1, Cnppd1, Pgam1, Sypl1, Babam2, Slc4a4, Plpp3, Psat1, Ndufs7, Stmn1, Pbld1, Ammecr1l, Psmd13, Ndufb5, Slc19a1, RGD1561181, Calm3, Acaa1b, Pld2, Acsm2, Taldo1, Pnpla2,
Slc6a8, Sdhd, Sf3b2, Vdac3, C1qbp, Rps6, Tnfsf12, Acadm, Fam98a, Tmem50b, Lypla2, Banf1, Etnk1, Lrpap1, Csde1, Prph, Abcc4, Rnps1, Glb1, Fxyd2, Eci3, Dynll2, Pck1, Bcap31, Bkgd,
Ephx2, Uso1, Cd74, Igfbp3, Arl8b, Rab11fip5, Snw1, Nnt, Cul3, Gstt3, Lamp1, Ivns1abp, Rpl12, Ptcd3, Pkig, Adss2, Psmd2, Dusp11, Bud31, Palm2akap2, Eps8, Hp1bp3, Acss2, Rps11, Plac8,
Rnf5, RGD1564906, C5h1orf210, Mrps33, Atp2b1, Park7, Etf1, Lamtor2, Atp1b1, Plpbp, Wbp1l, Secisbp2l, Nfib, Tor1aip1, Osgin1, Tmem167b, Fbxw11, Nsmaf, Sdf4, Pyroxd2, Rps15, Clic5, Diaph1, Anapc5, LOC302085,
Plbd2, Srrm2, Top1, Lrp2, Canx, Ube2j2, Dpp7, Coprs, Rtl8a, Decr1, Akr7a3, Cox5a, Tagln2, Gclc, Dnpep, Mrps12, Rps8, Trappc1, Cfl1, Mrps23, Npm1, Wdfy1, Dst, Laptm4b, Timm13,
Pcca, Furin, Pklr, Puf60, Cib1, Rfc1, Vapb, Glod5, Commd9, Lman1, Chchd3, Ankrd13c, LOC690109, Mrps24, Atp5mc3, Hspe1, Slco1a1, Arf4, Nudt16l1, Ldhal1, Mrpl16, Eif4g2, Galm, Folr1, Slco1a8,
Ndufb7, Fgf9, Thada, Gsta2, Immt, Micos10, Rbp1, Timm22, Sptbn1, Eif3g, Cops9, Fn3k, Stat3, Pitpnb, Irf2bpl, Ctnnbl1, Hmgn1, Ltbp4, Rab5if, Mrpl18, Pxmp4, Cdc42, Stard7, Mdh2, Tnpo3,
Sdhb, Ndufa3, Cltc, Mrpl21, Sumo3, Calml4, Mif, Apcs, Wls, Ptprj, Gpr21, Dgkg, Abhd17c, Tmed10, Msl2, Glul, Prkar2a, Tubb4b, Acadvl, C17h6orf62-ps1, Pgk1, Thap3, Hsbp1, Phb2, Ddc,
Cndp1, Copz1, Nob1, Apbb2, Abcb6, Snrnp27, Zc3h15-ps3, Pccb, Cxxc5, Epcam, Eif5, Rpl29, Sdcbp, Ndufb11, Plau, Trappc13, Acaa2, Alas2, Haao, Dync1li2, Fcf1, Rpl6, Lamp2, C10h5orf15, Ddx6,
Cpt1a, Ndufaf8, Ncoa1, Clta, Bag1, Hao2, Tcp1, Nme3, Tomm22, Ak3, Tsc22d4, Wdr83os, Mrps35, Espn, Ppp1r1a, Prdx2, Mfn2, Slc7a12, Utp3, Dlat, Rbpms2, Akr1a1, Ca2, C13h1orf115, Tsen34,
Sars1, Ibsp, Esd, Kmt5a, Snrpel1, Papola, Hadhb, Ninj1
